Organism: Homo sapiens
Source: Harmonizome dataset Tahoe Therapeutics Tahoe 100M Perturbation Atlas
Set type: drug perturbation
Association: gene-drug perturbation associations by differential expression of gene following drug perturbation
Measurement: gene expression by RNA-seq

Increased expression (100):
IGFBP3, NDRG1, COL6A3, FN1, CDH13, PLOD2, COL5A1, EXT1, GBE1, EEF2, NKAIN3, PLEC, FBN1, GOLGB1, VEGFA, PSD3, GLIS3, NAV1, ASPH, MYH9, EGFR, ZSWIM6, DOCK5, LOXL2, ADAMTS6,
MICAL2, ATXN1, SPOCK1, ERRFI1, TGFBI, JARID2, ZBTB20, ITPR1, ITGA2, PPP1R15A, SEMA5A, AGAP1, ST3GAL1, FLNA, MACF1, CLMP, PALM2AKAP2, HM13, PDE3A, RABGEF1, TRPS1, COL6A2, NALF1, EFNA5, PTPRG,
DCBLD2, ADAM12, LPP, RPL3, HMGA2, TTC3, AHNAK, SLC24A3, FNIP1, PDIA5, HIVEP2, COL7A1, CMIP, STC1, VPS13B, ARHGAP22, GFPT2, FBXL13, CUX1, NEK10, ACTG1, HDAC9, ASAP1, RFX8, BTBD9,
RND3, NHS, FOXP1, SDC2, FAT1, SLC4A7, TBC1D22A, SRGAP1, DST, HSPA8, ZBTB38, LHFPL2, FER, IARS1, COL6A1, UBR4, OSMR, PGM3, SAMD4A, LIMS1, GOLGA3, SIPA1L3, MYO10, KCNMA1, DPYD

Decreased expression (100):
SPARC, HSPA5, GAPDH, MT2A, VIM, TMSB10, PTMA, CADM1, CXCL8, COL1A1, FTL, PABPC1, HSP90B1, NAMPT, MT1X, SERPINE1, ATP13A3, IER3, ZNF292, RPL35A, FTH1, B2M, YWHAZ, RPS6, USP3,
RPS8, PFN1, CD44, ALCAM, SPAG9, LGALS1, ANXA2, MARCKS, KMT2E, TM4SF1, PKM, QKI, ERO1A, WSB1, SEPTIN7, S100A9, ICAM1, RBPJ, UQCRB, ENO1, BHLHE40, TMSB4X, ELL2, SOD2, PDIA3,
SLC39A14, LDHA, CANX, SQLE, TOP2A, HSP90AA1, RPL12, NUCKS1, RPL19, RIPK2, RLF, YBX1, CALM1, DSTN, ADAM9, UBR5, RNF145, RPLP1, RPS19, ADAM17, OGA, CYB5R3, UBA6, CAV1, MAP1B,
FAM162A, HLA-B, TFG, PGK1, RPLP0, CSF1, TFPI, RTN4, RPL8, SETD5, P4HA1, RPL26, HILPDA, ACSL3, WASF2, ZFAND3, S100A10, HMGA1, NPEPPS, RPL11, LMAN1, HSP90AB1, POSTN, EPS8, RPL32

Set: AZD1390_HS-578T
AZD1390 perturbation in HS-578T cell line (Tahoe Therapeutics)
